Organism: Homo sapiens
Source: Enrichr library SysMyo Muscle Gene Sets
Set type: genes differentially expressed in disease samples or models against controls
Resource: http://sys-myo.rhcloud.com/

Up-regulated or higher (251):
SRL, CAST, CYC1, GALNT16, TMEM143, MIMS1, ACTC1, CAVIN2, MYOM2, TNNT2, SLC5A1, SMPX, MYH7, NPY6RP, XIRP1, COX6B1, RNF115, GPAT3, DECR1, GYS1, UBE2D1, FRMD3, UQCRC1, NEBL, FABP3,
CKMT2, NULL11, C14orf180, SLC25A11, TRIM54, BMP10, DMAC2, KCNA5, TENM2, RRAD, NDUFB4, MB, LAMA2, NIBAN1, AFAP1L1, POPDC2, DHRS7C, USP28, APOBEC2, DNAJC19P9, MYL7, SLC16A7, HIPK3, NDUFA1, HSF1,
NDUFA12, MYH7B, NRP1, MFN2, CRIP2, C11orf21, AKAP13, MYL3, SGCD, NDUFB10, NDUFB1, COX10, KCNJ8, NUDT7, NPPB, MYCT1, JMJD6, PPP2R3B, MYOM1, FGF12, HACD1, SLC12A7, SLC26A9, CDH2, SRF,
LMO7, NDUFAB1, MYBPC3, ZNF106, ITPRIP, ACAT1, PLN, DAND5, YBX3, SPHKAP, RP11-480A16.1, PDLIM5, CD58, CCDC69, CCDC9B, TEK, COL15A1, UNC5B-AS1, C6, TSPAN18, MPC1, CLIC5, CUL4A, DCUN1D2, PPARGC1A,
FYCO1, OBSCN, ADGRD1, SYNPO2L, SCN5A, CDH5, TINAGL1, RP11-700N1.1, PTDSS1, PERM1, MTUS2, PLA2G5, DLAT, RBM24, FITM1, SMYD1, LDAF1, COQ2, C1orf105, PEBP4, HEG1, SMCO1, COX7A1, FSD2, DGLUCY,
SAMD4A, NNT, PCOLCE2, IMMT, PDLIM1, PAM, TSPAN32, PDE7A, PALMD, NEXN, GATA4, RYR2, PGAM2, NDUFS1, LAMC1, ENG, MIPEP, PRKAG2, IGSF5, PRUNE1, TSPAN9, DPF3, PDE3A, COQ10A, CASQ2,
MEF2A, AK1, FBXO40, TOM1L2, CYCS, SGCA, ITGB1BP2, PPP1R14C, FHL2, CD93, CALCOCO2, MYL4, TBX5, SNTA1, FGF18, CSDC2, UQCRB, ATP5MC1, PDE1C, NDUFC1, MYOM3, AFG3L2, ZSCAN9, PPP1R13L, HRC,
POPDC3, CMYA5, DNASE1L1, ART3, ACTN2, SLC41A1, DAPK2, MLIP, CHCHD10, NES, RP11-6N17.4, RBPMS2, SVIL, MRPL41, PTP4A3, MRS2, FHOD3, DES, HAND1, SIRT5, SORBS2, CTD-2083E4.7, PPARGC1B, MAPKAPK3, TMT1B,
C10orf71, DNAJB6, PDHA1, HSPB3, KLHL7, CKM, FAM78A, COQ9, MYL2, ETFDH, ADPRHL1, ACTA1, BZW2, FITM2, ATP5F1C, ANAPC16, LDB3, DYRK2, NPPA, NKX2-5, F8, ATP5PB, NDUFA6, SLC25A3, COX5B,
MAPKAPK2, CD36, GATA6, USP13, RNF207, MLF1, ALPK2, NALF2, DOK7, ARMH3, TIMM21, VLDLR-AS1, HSPB7, BCO2, PLPP7, PPP1R12B, ADSS1, ECH1, GAB3, PLCXD3, CRLS1, IDI2-AS1, ABCB7, TCAP, SLC4A3,
SLC25A30

Gene set: MGS553 Human mixed sex heart v many non muscle tissues GSE7307
Study: GSE7307
